Organism: Homo sapiens
Source: Harmonizome dataset CMAP Signatures of Differentially Expressed Genes for Small Molecules
Set type: small molecule perturbation
Association: gene-small molecule associations by differential expression of gene following small molecule perturbation
Measurement: gene expression by microarray

Increased expression (100):
ACADS, AKAP8L, ALS2CL, AMT, ARHGDIB, ARTN, ASIC4, B3GALT4, BAIAP3, BLTP1, CAMK4, CAPN5, CEP250, CHRNA3, COL6A1, CORO7, CTDP1, CTIF, DAPP1, DICER1, DKFZP434C153, DMTN, EHMT2, EPHB2, ERN2,
ETV5, EYA3, F13A1, FGFR4, FXYD5, GLIPR1, GNAT2, GPER1, GTF2F1, H6PD, HADHA, HBEGF, HCG4B, HS3ST2, IFNA17, IL1RAPL2, IL2RA, KATNB1, KIAA0319L, LENEP, LHX1, LIME1, LRRC37BP1, MAGOH2P, MAPK8,
MIER2, MTA2, MTHFR, MUC6, NDUFAF5, NECTIN3, NEUROD1, NF1, NOL10, NOTCH4, NUP54, PADI3, PIK3IP1, POM121, POPDC3, PRDM2, PSG6, PTCH1, PTGER2, RAB3IL1, RAB6B, RB1, RGS3, RNF19B, RRP12,
SBNO2, SCAPER, SEMA3B, SH3TC1, SLC1A7, SLC43A1, SORBS3, STEAP4, TBC1D17, TBKBP1, TBX5, TEF, TENT5C, TNFAIP3, TNFRSF17, TP53I11, UBXN6, WWP2, XDH, ZFTRAF1, ZMAT4, ZNF224, ZNF230, ZNF37BP, ZNF444

Decreased expression (100):
- SAYSD1 (SAYSVFN motif domain containing 1)
- NME5 (NME/NM23 family member 5)
- CDH10 (cadherin 10)
- ADM (adrenomedullin)
- ZFP37 (ZFP37 zinc finger protein)
- CHMP6 (charged multivesicular body protein 6)
- ABCA7 (ATP binding cassette subfamily A member 7)
- YJU2B (YJU2 splicing factor homolog B)
- GPR22 (G protein-coupled receptor 22)
- H2BC17 (H2B clustered histone 17)
- RPS6KA4 (ribosomal protein S6 kinase A4)
- KAT2A (lysine acetyltransferase 2A)
- GAMT (guanidinoacetate N-methyltransferase)
- AUTS2 (activator of transcription and developmental regulator AUTS2)
- DSCAM (DS cell adhesion molecule)
- GALNT12 (polypeptide N-acetylgalactosaminyltransferase 12)
- PRRG4 (proline rich and Gla domain 4)
- SNAI2 (snail family transcriptional repressor 2)
- PNRC1 (proline rich nuclear receptor coactivator 1)
- FAABTP (fatty acid amide binding transmembrane protein)
- PRRG2 (proline rich and Gla domain 2)
- ZNF750 (zinc finger protein 750)
- DNM1 (dynamin 1)
- ZNF770 (zinc finger protein 770)
- EXO5 (exonuclease 5)
- RIN1 (Ras and Rab interactor 1)
- PDK1 (pyruvate dehydrogenase kinase 1)
- MYL12A (myosin light chain 12A)
- NPFFR1 (neuropeptide FF receptor 1)
- EEF2KMT (eukaryotic elongation factor 2 lysine methyltransferase)
- STON1 (stonin 1)
- MX1 (MX dynamin like GTPase 1)
- QSER1 (glutamine and serine rich 1)
- TEP1 (telomerase associated protein 1)
- APOLD1 (apolipoprotein L domain containing 1)
- ZNF701 (zinc finger protein 701)
- H2AC18 (H2A clustered histone 18)
- IDI2-AS1 (IDI2 antisense RNA 1)
- PTDSS2 (phosphatidylserine synthase 2)
- PHLPP1 (PH domain and leucine rich repeat protein phosphatase 1)
- NPTX1 (neuronal pentraxin 1)
- SPINK4 (serine peptidase inhibitor Kazal type 4)
- TRDMT1 (tRNA aspartic acid methyltransferase 1)
- KPNA5 (karyopherin subunit alpha 5)
- MOBP (myelin associated oligodendrocyte basic protein)
- TUBA3C (tubulin alpha 3c)
- RPL23AP32 (ribosomal protein L23a pseudogene 32)
- INPP5J (inositol polyphosphate-5-phosphatase J)
- TGFBR3 (transforming growth factor beta receptor 3)
- COPZ2 (coat protein complex I subunit zeta 2)
- LY6G6C (lymphocyte antigen 6 family member G6C)
- BMP10 (bone morphogenetic protein 10)
- KCNK5 (potassium two pore domain channel subfamily K member 5)
- ERMAP (erythroblast membrane associated protein (Scianna blood group))
- ADAM15 (ADAM metallopeptidase domain 15)
- C1QB (complement C1q B chain)
- ZBTB22 (zinc finger and BTB domain containing 22)
- MGC12488
- MOSPD3 (motile sperm domain containing 3)
- RASSF8 (Ras association domain family member 8)
- STX1A (syntaxin 1A)
- POLL (DNA polymerase lambda)
- ZNF516 (zinc finger protein 516)
- GAS2 (growth arrest specific 2)
- PCOTH (prostate and testis expressed opposite C1QTNF9B and MIPEP)
- ZNF329 (zinc finger protein 329)
- LY6D (lymphocyte antigen 6 family member D)
- GPATCH3 (G-patch domain containing 3)
- SYCP2 (synaptonemal complex protein 2)
- PLA2G3 (phospholipase A2 group III)
- TNS2 (tensin 2)
- ZNF552 (zinc finger protein 552)
- INPP1 (inositol polyphosphate-1-phosphatase)
- SLC44A1 (solute carrier family 44 member 1)
- ABCA11P (ATP binding cassette subfamily A member 11, pseudogene)
- RHOBTB2 (Rho related BTB domain containing 2)
- PLA2G10 (phospholipase A2 group X)
- RNF125 (ring finger protein 125)
- CENPO (centromere protein O)
- MYOZ3 (myozenin 3)
- NEAT1 (nuclear paraspeckle assembly transcript 1)
- MYO1F (myosin IF)
- RNF122 (ring finger protein 122)
- PCDHA6 (protocadherin alpha 6)
- ALPK1 (alpha kinase 1)
- CTRL (chymotrypsin like)
- POLR1F (RNA polymerase I subunit F)
- GLS2 (glutaminase 2)
- CLCN6 (Cl-/H+ antiporter 6)
- MAB21L4 (mab-21 like 4)
- SLC46A3 (solute carrier family 46 member 3)
- CNTN1 (contactin 1)
- BATF (basic leucine zipper ATF-like transcription factor)
- RPL10L (ribosomal protein L10 like)
- CSTA (cystatin A)
- GSTT4 (glutathione S-transferase theta 4)
- AKAP5 (A-kinase anchoring protein 5)
- RFNG (RFNG O-fucosylpeptide 3-beta-N-acetylglucosaminyltransferase)
- HPN (hepsin)
- CAMK1 (calcium/calmodulin dependent protein kinase I)

Gene set: Prestwick-682-2819
